# Cell-essential genes in TYK-nu

Organism: Homo sapiens
Source: BioGRID ORCS
Library: Human CRISPR Library v.1.1 (CRISPRn, knockout, Cas9)
Format: Pool, negative selection
Genes scored: 17995
Analysis: BAGEL
Hit criterion: Score.1 (Bayes Factor) > 0.0
Study: Behan FM (2019), PMID 30971826

Genes with a Scaled Bayesian Factor (BF) greater than 0 were identified as fitness genes (hits) for this cell line in this CRISPR screen. The modified BAGEL analysis computed gene-level BFs by the sgRNAs by averaging them instead of summing them. A 5% FDR threshold was used.

Hits (1765):
PRELID1, H2AC14, ALG1, SEC13, RACGAP1, MED4, PGAM4, XAB2, PRPF31, CENPA, CPSF2, MFAP1, RAN, TRIM37, STAMBP, USP39, NAA50, NUF2, ANAPC1, RBM17, SEC61A1, NEDD8, RPL13, WDR75, SUPV3L1,
PPP4C, AURKB, ACTR10, UPF2, YARS1, ERCC2, TCP1, TUBGCP4, ATP2A2, ANAPC10, POLR3B, CKAP5, RPL30, WDR77, GTF3C5, TRAPPC1, RBBP5, RPL11, ALDOA, RPA2, ALG2, TONSL, HNRNPL, COPB1, GAPDH,
TTC27, BRF2, PMPCB, RTF2, CLP1, RPS27A, RPLP1, ATP6V1B2, LONP1, PRIM1, RPLP0, FDXR, GPN2, INTS11, LCE1E, NOP58, RFC5, GINS4, MCM5, BAP1, EIF5A, HINFP, WDR43, GTF2A2, TINF2,
CCNK, BUB3, SF3B4, TAF1C, TXNL4B, SNRPD2, RPS21, DBF4, KIF11, YJU2, HSPA8, PAK1IP1, SNRPA1, NPLOC4, DARS1, U2AF1, WDHD1, SNRNP25, RPS7, ERCC3, U2AF2, DYNC1I2, POLR2K, VARS1, TIMM9,
RANGAP1, CFLAR, PRPF8, HNRNPK, RACK1, RNF20, POLR2B, LDB1, CIAO3, SRSF3, DBR1, EIF6, SS18L2, MARS1, LTO1, ILF3, ARIH1, NARS1, UBE2I, PLK1, ABCE1, RPL8, XPO1, ZPR1, WDR33,
RPL10A, TSLIG1, DDX54, PPAN, PCNA, LSM3, CHAF1B, RPL17, TARDBP, NUP85, TOP3A, INTS9, RBM14, ESPL1, RAD17, POLR2D, ATP6V1E1, RRN3, RBBP4, MED6, CDC7, SRP19, CNOT3, CDK1, EIF3I,
SOX7, MAD2L1, CDT1, RPA1, BIRC5, ATP6V1A, FARSB, EIF2B2, KIF23, IARS1, HSPA9, H2BC7, H2BC3, GTPBP4, FAM86B1, ERH, EIF4A3, EIF1AX, EEF1A1, EDF1, DYNLRB1, DTL, DHDDS, DDX56, DAD1,
CSE1L, CPSF3, COPS5, COPB2, CHMP6, CDC27, BCL2L2-PABPN1, BANF1, ATP6V0C, ARL2, XRCC6, VPS25, USP18, UBTF, UBL5, UBA52, TSG101, TOP2A, TBC1D3F, SRP54, SOD1, SNRPG, SNRPF, SNRPE, SNRPD3,
SNRPD1, SMU1, SF3B5, SF3B3, SF3B6, SF1, SARS1, SACM1L, RUVBL2, RRM1, RPSA, RPS4X, RPS3, RPS29, RPS28, RPS20, RPS19, RPS15, RPS14, RPS12, RPL5, RPL37A, RPL34, RPL32, RPL31,
RPL3, RPL26, RPL24, RPL23, RPL21, RPL18A, RPL15, RPA3, RHEB, RGPD6, RCC1, PSMB3, PSMB1, PSMA7, PRPF38A, POLR2F, POLR2A, POLD1, PHF5A, PHB2, PHB1, PAFAH1B1, NUTF2, NUBP1, NPIPA5,
SNU13, MDN1, TUBA1B, PSMA6, LYRM4, EIF4E, UFD1, POLR1F, RPL27A, SRSF2, RAD51, MCM2, EEF2, VCP, THOC2, NRAS, NUS1, NCBP1, GPN1, RPF2, ALG1L1P, CDC6, NUP88, GABPA, RPL36A,
ORC6, RPL36, PDPK1, PSMC3, TBCA, WDR18, NCBP2, PCID2, POLR3A, METTL16, RRS1, PSMC4, PSMA2, TAF6L, TBCB, MYC, CTDP1, EIF2S3, ATP5F1A, CCT6A, SMC3, KPNB1, CCT3, TRIAP1, IPO11,
TRMT5, TRMT112, POP5, SYMPK, DDX47, MAK16, ELP1, POLR3H, MAD2L2, ECD, NOP16, SPC24, GPX4, MYH9, LUC7L3, POLR2C, LRR1, ATR, TICRR, RPS11, LSM7, NIFK, MED11, PPWD1, SART3,
CHMP2A, PKMYT1, PRC1, AARS1, KAT8, ZBTB35, ATP6V0D1, PMPCA, RPL18, PSMA3, PRMT1, MED31, RBM25, MED20, CDC45, NAPA, SNRNP200, CTU1, MAT2A, UBAP1, LAMTOR3, IPO13, PSMD11, PUF60, CDK9,
SUPT6H, DDB1, HCFC1, HEATR3, COPZ1, QARS1, EIF3A, COPA, RPL13A, PSMA4, CTCF, CENPM, PLK4, PPIL4, DKC1, GNB1L, SSRP1, POLR3K, LSM5, AFG3L2, NIP7, DHX15, TFIP11, ACTR2, SMC4,
NCAPD2, ELAC2, SRSF1, DHX9, POLA2, PES1, NOL9, H3C13, DMAP1, LSM2, RPL35, TOPBP1, GUK1, MARS2, DCTN6, TTC1, LAS1L, GINS2, TRAPPC3, SF3A3, RSL1D1, CARS1, CIAO2B, TAF10, SRBD1,
COPS2, OGT, RINT1, RPLP2, TADA2B, CCNB1, CHCHD4, CRNKL1, CCND1, CDC16, PCBP2, USP8, PPIL2, KPNA4, EFTUD2, RBMX, RRP15, PRPF19, SSU72, EPRS1, ADAR, GTF2E2, GTF2E1, RPS18, MED18,
AQR, SBDS, RPS8, EIF1, CSNK1A1, TBP, SMARCA2, RPL7, PFDN1, MRPL57, XRN2, ATP6V1H, SRSF7, FDX2, UFC1, SNW1, PSMB5, GABPB1, UBE2M, SNF8, LSM4, ATP5F1D, SNAPC1, RPS23, POLR1B,
TRNT1, PPP1R12A, PNN, TAF1B, UTP6, CINP, NUP43, SAMM50, CCT8, TRAPPC8, PPP1R8, CDK7, RPL4, RPL22, CENPW, CMTR1, PSMC6, MRPL38, DHX8, GTF2B, MCM7, EIF3B, EIF3F, IGBP1, TAF1A,
POLR2G, ISCU, RAE1, HEATR1, SPC25, PRELID3B, TPT1, PNPT1, NDOR1, USP5, SNRNP27, POLD2, MCM3AP, MTOR, SF3B2, COPG1, PFN1, VCY, USP17L5, PTPA, THOC3, RTCB, THOC5, PRAMEF6, FBXO5,
RPL27, ITGB1, EXOSC3, ASCC3, POTEM, CCT4, COPS4, RPL6, PLGLB2, ARPC4, PKM, ANAPC4, DDX5, DDX6, COPE, ISCA1, SNAPC3, PSMA1, LARS1, RPL19, IRF2, SMC5, SRCAP, GINS1, UXT,
HAUS1, MRPL55, PSMD12, POLR2H, COPS6, DNAJA3, KIF18A, LCMT1, H3C14, GRWD1, DOHH, SNAPC5, SCD, CENATAC, FIP1L1, PSMB2, DTYMK, PAM16, SAP30BP, HIRA, UPF1, NUP50, GNL3, PCF11, RPS24,
TAF6, SNAPC4, TUBB, RNGTT, NSF, RPP38, DONSON, COPS8, NDUFC2-KCTD14, NCAPG, VPS28, GTF2H2C, EIF3CL, NDUFB9, RUVBL1, PSMB4, ACO2, CCNA2, MED28, ELOB, DDOST, PRPF38B, NRDC, EXOSC9, MYBBP1A,
MMS19, CSNK2B, CHEK1, TXN, HAUS3, POLE, AFG2B, MED29, TOP1, MRPL17, DNAAF10, PCBP1, CAPZB, BUD23, UFL1, DUT, ERVW-1, EXOSC7, GTF3C4, EMC7, ELP4, LTV1, SHOC2, CENPK, OPA1,
POLR1E, ELP2, PPIL1, ACTR1A, MRPL34, MRPS34, TANGO6, RAD51C, DDX51, TEX10, SENP6, UTP18, OSGEP, EXOSC6, TUBG1, SAE1, RNF4, GOLGA6A, BMS1, NOP2, ANKLE2, PSMA5, VRK1, PPP1R15B, VPS37A,
PSMD4, TBCD, LSG1, CIAPIN1, RFC2, LIN52, HDAC3, CHMP5, PPP1CB, PFDN2, TOMM22, H2AC17, TUFM, SF3B1, KMT2D, CIAO1, NRDE2, KRR1, SDE2, PSMD2, CDC73, HNRNPH1, SMARCB1, RFC3, SNAPC2,
EIF1AD, RRP12, MRPL10, ENY2, CHAF1A, NELFB, WDR24, BCAS2, KDSR, ACIN1, WDR82, CHMP3, ATP6V1C1, DNM1L, ELL, LSM10, MED21, ALG11, CLTC, RPTOR, MTBP, RPL35A, POLR1H, CDC23, POLRMT,
HAUS7, TUT1, PWP2, TUBGCP3, FECH, ABCB7, TIMELESS, POLR1C, DDX10, POP1, KNL1, MCM6, RRP1, EIF3D, NOP10, ARHGEF7, SLU7, MTREX, EIF2B5, KANSL2, TNPO3, RPS6, TUBGCP6, UTP4, CSTF3,
SDAD1, UTP20, ATP5PB, LSM11, GARS1, RPL23A, EIF2B4, NOP56, SF3A2, DDX49, CCT7, CHMP7, TIMM10, NMD3, RPL7L1, XPOT, SARS2, ATXN7L3, URM1, ACTR6, NUCLEOLIN, PTK2, 729574, PFDN5, RFC4,
ELOC, BRD4, DCTN3, TARS1, COG3, HMGCS1, LCE2A, NOL6, NUP153, PABPN1, DDX21, ISG15, RPF1, CDC123, POLR2I, RBBP6, ALYREF, RABGGTB, CHERP, NAA20, EIF2S1, CHD1, CCT2, PSMC2, CRCP,
SLC25A3, RPAP1, YEATS4, RAMAC, RPS9, PPP2R2A, RPL14, PSMB7, SPCS3, URI1, PSMD14, UROD, TXNL4A, RNMT, FARSA, CENPN, SPOUT1, PPP2R1A, SON, GTF3C2, RRAGC, HAUS4, PRDX1, XRN1, DUSP1,
ALG14, SYS1, MASTL, POLR2L, INTS3, DYNC1H1, RIC1, RPS15A, HGS, TELO2, BRF1, LYL1, EWSR1, PNO1, RBX1, MRPL37, WDR70, TAF1, GTF3C1, MPHOSPH10, STAG2, RPS5, DSN1, DDX20, PPA1,
NEDD1, MRPS14, PPP1R7, MED17, WARS1, RAD1, PDCD7, PWP1, RRP7A, OIP5, TUBA1C, VPS45, NUBP2, ATP6V1G1, HAUS6, ETF1, SF3A1, GRPEL1, MBTPS1, EIF2B3, PRPF40A, EIF4A1, AFG2A, TIMM22, TTI1,
CDC20, DPH3, HJURP, ANAPC2, EFL1, METTL5, INTS4, RIOK1, ZCCHC9, TRPM7, GPS1, TRAPPC2, PSMD13, GTF2A1, POLR3F, IDH3A, VPS18, COG1, EXOSC4, SCYL1, POLD3, MRPS10, RAD21, NUP160, CDC42,
RRM2, MOCS3, GEMIN4, PSMD3, CUL3, MED26, CNOT9, TP53RK, TLK2, KARS1, SPDL1, NOC2L, TPRKB, ACTB, CDS2, NUDT21, NDUFA8, SEC61G, VBP1, RRP9, POLA1, POLE2, TSR1, KIF20A, MRPL4,
TSR3, RPE, RPS25, SRSF11, TIPARP, H2BC4, SRSF10, DCTN2, RPS13, H2BC9, TIMM44, TUBGCP2, TTK, TIMM29, ELP3, YES1, MRPL45, HAUS5, GINS3, NSMCE3, EXOSC2, RNF113A, SUPT20H, KRTAP5-10, VIRMA,
GPKOW, REV3L, POLR2E, NOB1, FOSL1, XRCC5, PDCL, CDK2, PPP1R11, THOC1, SKA1, THG1L, POLR3C, GTF2H1, DSCR4, TRAPPC11, MCRS1, KRTAP5-6, CPSF1, USP37, PARS2, HNRNPU, CDK5RAP3, LSM6, MAX,
DPY30, YAE1, MED27, NUDCD3, CTC1, YARS2, UBE2L3, GGTLC2, DIMT1, ILF2, SUPT16H, SLC7A6OS, NAA38, BYSL, NSA2, ORC4, MPHOSPH8, ATXN10, U2SURP, C19orf53, ADAT3, WDR25, NRF1, HAUS2, PPIA,
NUP155, RNPC3, NOL7, SMC6, GAK, NRBP1, YBX1, MTIF2, ATP6V0B, FCF1, MED12, TCOF1, POMP, H2BC11, MRPL41, AK4, ATP6AP1, PELP1, GSPT1, SNRNP70, MRPL28, PGGT1B, RNF103-CHMP3, CTNNBL1, RPL28,
RCL1, RPP21, BRIX1, DR1, CEBPZ, EIF4E2, DHX37, ANAPC5, GTF2F1, TUBGCP5, DHX36, CWC22, CENPC, RPAP2, POLR1G, TRAPPC5, BOP1, ISCA2, NOP53, FNTA, DHFR2, NOL8, DDX18, INTS2, ATP5MG,
MRPL18, RBBP8, GATA2, SPCS2, EXOSC8, USP7, GNL2, NAA35, PCYT1A, CDC50A, H2AB1, ORC1, CDC40, DGCR8, WTAP, DAP3, TAF13, WDR12, H3C15, EMC3, UQCRFS1, DDX41, WDR3, ATL2, POLR3E,
RSL24D1, EIF3C, FAM32A, TRRAP, WDR7, MRPL51, ATP6AP2, IARS2, NFYB, WDR36, VMA12, NUDC, CLSPN, ACSL3, ARMC7, SAP18, CCT5, SGF29, TADA3, SDHC, YIPF5, RPP30, STN1, CXXC1, H2BC13,
VMP1, GTF2F2, CDK11A, TAF1D, VPS13D, DNAJC8, H2BC15, MED9, NOL10, MRPS5, DNM2, AHCTF1, MRPL23, SNRNP40, KRTAP4-11, LRPPRC, ATRIP, ACTR8, MRPL27, DCTN5, UBA2, EXOSC5, ATP6V1D, EAPP, NDUFB7,
NAA15, INO80, NDUFB3, NDC1, DHX16, NDUFS1, NVL, NELFCD, RPP14, CPSF6, SCFD1, PGK1, SMC1A, CCNH, GOSR2, MBTPS2, WDR1, INCENP, DDX46, STX18, AIRIM, GTF3A, YY1, SPRTN, NUP98,
PRP4K, ZNF217, SMARCE1, FAM204A, MTRF1L, STRAP, TRAIP, ATP5PD, NSL1, GEMIN7, PPP1R2, PSMG3, PYURF, KTI12, MMS22L, INTS5, FANCI, DDX24, LAMTOR4, MRPS18A, UBA1, PREB, RPL12, RIF1, GEMIN6,
TSEN2, ORC5, IST1, RHOQ, GTF3C3, ZWINT, PRPF6, ATP5F1B, SMC2, PNMA6A, RRAGA, LCE2B, MRPS28, LCE1F, POP4, HNRNPM, MCM3, KCMF1, NASP, SYF2, MRPL44, GBF1, NPAT, CDK12, ATP5PO,
COQ4, SNRPB, DCP2, CREBBP, PRAMEF5, CTAGE9, BCCIP, FARS2, KRTAP5-11, VPS16, POP7, POT1, CFAP298, SUDS3, RMI1, PYROXD1, MRPS25, MRPL36, FBXW11, USP36, HAUS8, EDC4, PDCD5, RTEL1, MSTO1,
UBB, ARGLU1, EIF3J, NDUFB8, LY75-CD302, DDX52, NUP214, EBNA1BP2, NUMA1, MLST8, NHP2, PHAX, BUD31, NLE1, GATB, EEF1G, YRDC, RAD9A, UBA6, MED30, SFPQ, CCDC59, TIPIN, ZNG1A, WEE1,
ATP6V1F, MED10, TIMM13, TMA16, NDUFA9, ELP5, TOMM40, TBC1D10B, ARPC3, NDUFC2, NDUFA11, EIF5, PRAC1, SLC35B1, DDX23, GET3, PSTK, TAF12, MRPL21, PISD, PNISR, GEMIN5, MRPS12, KRTAP9-6, USPL1,
DPM2, NDUFS7, AQP7, NAA25, POTEG, GLRX5, MTF1, SNRPC, TTI2, MPV17L2, TADA1, USP10, ACTR3, KRTAP4-8, FBL, WDR5, NCAPH2, IMP3, SKP1, MIS18BP1, TMEM183A, CLNS1A, IER3IP1, RABGGTA, TMED10,
ALG10B, LAMTOR2, WNK1, GEMIN2, PRMT5, SRP72, PLRG1, CMPK1, CYB5R4, NDUFB4, PABPC1, RNF25, MRPL14, MRPS22, CNOT1, VPS29, ZC3H8, TERF1, DROSHA, PGAM1, MEPCE, SRRT, ZNF335, BRD2, PSMD1,
DPAGT1, NOPCHAP1, TMEM242, PDRG1, HARS1, RSU1, SP110, MBTD1, MCM4, TSEN34, NELFA, RIOK2, SRF, MRPS35, SGO1, SRPRA, HTATSF1, SUGT1, SRP68, GPN3, MSL2, PARVB, DIDO1, FCGR1BP, TFAM,
MIS12, MRPL50, WBP11, NAA30, ASH2L, MTG2, ZBTB11, ZNF407, GEMIN8, MRPS33, POTEJ, RBM19, ARCN1, COX17, CRIPTO, RBSN, SKP2, ACSL4, NACA, ESS2, PSMD6, LCE1A, MRPS27, INTS7, CHMP4B,
SRP14, BOLA3, MRPL40, PPP1CA, RANBP1, ZNF830, CLASRP, URB1, MRPL20, RPN2, LAMTOR1, SKA2, ISG20L2, COG8, MRPS2, TPI1, PAK2, SUMO2, HDAC1, GOLT1B, SSB, RMP64, MVK, PIK3C3, BET1,
UFM1, ACTL6A, PSG2, NOC3L, CCDC86, SETD1A, UTP15, NOL12, GEN1, NPM1, UTP25, H2AJ, GFM1, SLBP, SART1, IPO5, RPUSD4, TAF7, NARS2, RAC1, DDX55, DHRSX, OLA1, AKR1B15, MTPAP,
METTL3, RPL38, COPS3, CSTF1, CHCHD1, MZT1, ZCRB1, SSBP1, ABCF1, MAGED4, MRPS17, ZC3H13, MMGT1, PIP5K1A, DDX27, GTF2H2, ABT1, THRAP3, NAA10, GLE1, ZNF492, DCTN1, RNPS1, FBXO11, CAPRIN1,
SOD2, SLC39A7, EIF2S2, CDC37, SRP9, C3orf38, NDUFB1, MRPS16, AATF, RNF40, UBE2G2, YTHDC1, RPS10, RARS1, FOXK1, HUS1, RANBP2, NGDN, WDR55, SEM1, FNTB, RPS2, HSCB, GGTLC1, ZNF207,
CDC5L, NKAP, TSR2, TRIM49D1, PSMC1, METTL14, UBE2NL, KRTAP12-4, UTP23, AAMP, EEF1B2, DEXI, NMT1, METTL17, ECT2, CNOT7, TFDP1, AURKA, SNRNP35, NDUFS8, SLMAP, LIMS1, ZNG1C, EIF5AL1, PFDN6,
MPDU1, SMNDC1, KRTAP4-2, PDSS1, LCE2C, TRIM33, RBM39, ALG13, WDR74, SKA3, NOP14, RPAP3, MTG1, KRTAP9-4, TBCC, DDX28, GPATCH1, LCE2D, KRTAP5-8, SBNO1, H4C11, PTBP1, NOC4L, NDC80, UQCRQ,
TRAM1L1, ARPC2, UBA3, NDUFA10, COX5B, EIF4G2, PAF1, SMARCA5, PMF1, H2BC5, PSMB6, MRPL22, GMNN, NFRKB, TRUB2, OTOP1, SEC63, KRTAP21-1, CERS2, SRRM1, SRPRB, CROCC, HSPA5, CENPI, ANAPC11,
TFB2M, MAP1LC3B, RABL2A, POLR2M, ITGAV, FSAF1, DNAJC17, POM121C, NFS1, SPRR1B, ZNFX1, RBM42, H2AC16, IFITM3, TFG, CACTIN, H3-4, ACTG1, HNRNPC, ATP1A1, ZNF593, UBE2D3, KRTAP5-1, PDE12, ETFRF1,
TRAPPC13, RTF1, UTP11, SLIRP, SLC25A5, RBMX2, TUBG2, POLR1A, EMC4, UQCRC2, RGP1, CYCS, UCHL5, SVBP, PTP4A1, ILK, SEH1L, NUP54, MRPL9, SDHD, DDX59, COX6A1, SSX4, BUB1B, BCLAF1,
NCAPG2, NRBF2, H2AC6, VPS36, VCL, CTU2, TAF2, RPN1, CENPE, COX6B1, FLI1, EIF3E, SSX2, UNC50, TAF8, XAGE3, MRPL11, FANCM, SETD2, COG4, NELFE, MNAT1, HMGCR, CRCT1, FAF2,
NAPG, RRP36, DNAJB6, MTFMT, TRA2B, NBPF4, POLR1D, XCL1, MRPL19, CABIN1, HEMK2, GTF2IRD2B, KRTAP19-6, COMMD3, RFT1, NFYC, PCYOX1L, CPSF4, ZNF705G, CCDC174, PTPN23, MED14, HMGA1, MCMBP, EGR2,
PRDM10, DHX38, KANSL1, TBL3, CRKL, EARS2, SMAD4, POTEE, H3C11, KRTAP4-4, WAPL, BLM, PTTG1, MAGOH, ARMC5, WAC, OSBP, FAM91A1, CCAR1, TPR, VPS72, NSRP1, MRPL48, RPEL1, DDX3X,
H2AZ1, MRPS24, ARPP19, KRTAP5-5, MRPL54, PSMD7, BANP, MRE11, DDX1, CHD2, COX5A, NDUFV1, PRPF18, DDX39B, RNF11, ZBTB17, NUP58, PRR13, CRK, MRPL3, PPP5C, MAP3K7, SKIC8, VARS2, LAGE3,
SUPT4H1, MCM10, PNKP, UBA5, KRABD4, EEF2KMT, EP300, H2AC12, TMA7, HIGD2A, SNRNP48, YTHDF2, FAAP24, NSMCE4A, PTMS, LENG8, PCM1, KCTD10, ZNF281, PPP1R10, HMGCLL1, EMC2, RNF8, YJU2B, BACC1,
CDCA8, ERCC1, OXA1L, AARS2, MED19, HMGB3, AURKAIP1, DHX30, FAR2, ISY1-RAB43, PLAGL2, ENO1, PRPF39, SPG21, DNMT1, CNOT6L, SIN3A, THAP1, SNAPIN, APEX2, DNTTIP2, KIN, MFN1, DICER1, RNASEK,
ARID2, NAE1, NDUFB6, MRPL16, MIOS, AIFM1, MAPK1, HSPE1, DUXA, NBAS, PPRC1, SMARCD1, CNOT2, DEFB103B, CD3D, H2BC8, PSMD8, CD8B, TLN1, NUP35, CHCHD2, DNAJC19, IK, VTI1B, EHMT2,
PMF1-BGLAP, COX7B, EPCAM, SMS, TXNRD1, FOXM1, SYVN1, MIMS1, COX15, MOB4, CAMLG, COG6, STARD7, TARS2, FUBP1, KRT86, MRPS9, DRD5, E2F1, NKAPD1, KLHL11, SARNP, MED8, HEPN1, BRI3,
COX4I1, SFSWAP, RBM22, NUP205, NGRN, NCAPD3, LEMD2, FERMT2, UQCR10, IFNA21, NFYA, NDUFA3, SMG1, KDM8, NDUFS5

Cells: TYK-nu (Ovarian Cancer Cell Line)
Setup: Timecourse, 14 Days
Phenotype: cell proliferation
